# EX229_NCI-H2122

Organism: Homo sapiens
Source: Harmonizome dataset Tahoe Therapeutics Tahoe 100M Perturbation Atlas
Set type: drug perturbation
Association: gene-drug perturbation associations by differential expression of gene following drug perturbation
Measurement: gene expression by RNA-seq

EX229 perturbation in NCI-H2122 cell line (Tahoe Therapeutics)

Increased expression (100):
- KYNU (kynureninase)
- SEMA3C (semaphorin 3C)
- HSP90AA1 (heat shock protein 90 alpha family class A member 1)
- KRT17 (keratin 17)
- ASPH (aspartate beta-hydroxylase)
- ERO1A (endoplasmic reticulum oxidoreductase 1 alpha)
- HSP90B1 (heat shock protein 90 beta family member 1)
- MACC1 (MET transcriptional regulator MACC1)
- EXT1 (exostosin glycosyltransferase 1)
- MMAB (metabolism of cobalamin associated B)
- SAMD4A (sterile alpha motif domain containing 4A)
- INHBA (inhibin subunit beta A)
- AKAP13 (A-kinase anchoring protein 13)
- DDX5 (DEAD-box helicase 5)
- HERC4 (HECT and RLD domain containing E3 ubiquitin protein ligase 4)
- ARIH1 (ariadne RBR E3 ubiquitin protein ligase 1)
- CEMIP (cell migration inducing hyaluronidase 1)
- PTPRN2 (protein tyrosine phosphatase receptor type N2)
- ELL2 (elongation factor for RNA polymerase II 2)
- TM4SF1 (transmembrane 4 L six family member 1)
- F3 (coagulation factor III, tissue factor)
- PHLDA1 (pleckstrin homology like domain family A member 1)
- BZW1 (basic leucine zipper and W2 domains 1)
- MYOF (myoferlin)
- DSPP (dentin sialophosphoprotein)
- CXCL8 (C-X-C motif chemokine ligand 8)
- B4GALT5 (beta-1,4-galactosyltransferase 5)
- TPT1 (tumor protein, translationally-controlled 1)
- PFKP (phosphofructokinase, platelet)
- LAMB3 (laminin subunit beta 3)
- YWHAZ (tyrosine 3-monooxygenase/tryptophan 5-monooxygenase activation protein zeta)
- PPP1R15A (protein phosphatase 1 regulatory subunit 15A)
- TOP1 (DNA topoisomerase I)
- NAMPT (nicotinamide phosphoribosyltransferase)
- GNPDA1 (glucosamine-6-phosphate deaminase 1)
- KLF5 (KLF transcription factor 5)
- EIF4A3 (eukaryotic translation initiation factor 4A3)
- ZSWIM6 (zinc finger SWIM-type containing 6)
- ANXA2 (annexin A2)
- ATP11A (ATPase phospholipid transporting 11A)
- BACE2 (beta-secretase 2)
- SACK1A (scaffolding CK1 anchoring protein A)
- NABP1 (nucleic acid binding protein 1)
- PCBP3 (poly(rC) binding protein 3)
- CEACAM5 (CEA cell adhesion molecule 5)
- PTK2 (protein tyrosine kinase 2)
- DSCAM (DS cell adhesion molecule)
- MAST4 (microtubule associated serine/threonine kinase family member 4)
- MGAT5 (alpha-1,6-mannosylglycoprotein 6-beta-N-acetylglucosaminyltransferase)
- TJP1 (tight junction protein 1)
- INSIG1 (insulin induced gene 1)
- IDI1 (isopentenyl-diphosphate delta isomerase 1)
- HIVEP2 (HIVEP zinc finger 2)
- CHST15 (carbohydrate sulfotransferase 15)
- FZR1 (fizzy and cell division cycle 20 related 1)
- VPS37B (VPS37B subunit of ESCRT-I)
- MUC16 (mucin 16, cell surface associated)
- TUSC3 (tumor suppressor candidate 3)
- TBC1D8 (TBC1 domain family member 8)
- CANX (calnexin)
- RPL26 (ribosomal protein L26)
- PLOD2 (procollagen-lysine,2-oxoglutarate 5-dioxygenase 2)
- SVIL (supervillin)
- VGLL3 (vestigial like family member 3)
- GLS2 (glutaminase 2)
- OCLN (occludin)
- ERN1 (endoplasmic reticulum to nucleus signaling 1)
- EFNA5 (ephrin A5)
- BNIP3L (BCL2 interacting protein 3 like)
- ATP1B3 (ATPase Na+/K+ transporting subunit beta 3)
- MYO1E (myosin IE)
- CLIP1 (CAP-Gly domain containing linker protein 1)
- RAB10 (RAB10, member RAS oncogene family)
- CLTC (clathrin heavy chain)
- CEACAM6 (CEA cell adhesion molecule 6)
- SPTBN1 (spectrin beta, non-erythrocytic 1)
- NFAT5 (nuclear factor of activated T cells 5)
- DENND4A (DENN domain containing 4A)
- RPL11 (ribosomal protein L11)
- PPARD (peroxisome proliferator activated receptor delta)
- ESYT2 (extended synaptotagmin 2)
- SLTM (SAFB like transcription modulator)
- DDX3X (DEAD-box helicase 3 X-linked)
- TRIP12 (thyroid hormone receptor interactor 12)
- HSPA8 (heat shock protein family A (Hsp70) member 8)
- ABL2 (ABL proto-oncogene 2, non-receptor tyrosine kinase)
- CATSPERB (catsper channel auxiliary subunit beta)
- PGK1 (phosphoglycerate kinase 1)
- DIAPH2 (diaphanous related formin 2)
- MED13 (mediator complex subunit 13)
- TMBIM6 (transmembrane BAX inhibitor motif containing 6)
- CEP95 (centrosomal protein 95)
- CTBP2 (C-terminal binding protein 2)
- RABGEF1 (RAB guanine nucleotide exchange factor 1)
- INTS6 (integrator complex subunit 6)
- SOD2 (superoxide dismutase 2)
- HMGA2 (high mobility group AT-hook 2)
- ERRFI1 (ERBB receptor feedback inhibitor 1)
- ZRANB1 (zinc finger RANBP2-type containing 1)
- HOOK3 (hook microtubule tethering protein 3)

Decreased expression (100):
- IGFBP3 (insulin like growth factor binding protein 3)
- FN1 (fibronectin 1)
- PTMA (prothymosin alpha)
- LAMC2 (laminin subunit gamma 2)
- MDM2 (MDM2 proto-oncogene)
- GAPDH (glyceraldehyde-3-phosphate dehydrogenase)
- ANTXR2 (ANTXR cell adhesion molecule 2)
- SLC24A3 (solute carrier family 24 member 3)
- POTEF (POTE ankyrin domain family member F)
- HLA-B (major histocompatibility complex, class I, B)
- RREB1 (ras responsive element binding protein 1)
- ABHD17C (abhydrolase domain containing 17C, depalmitoylase)
- TMSB10 (thymosin beta 10)
- AKAP12 (A-kinase anchoring protein 12)
- RPS19 (ribosomal protein S19)
- USP53 (ubiquitin specific peptidase 53)
- UGCG (UDP-glucose ceramide glucosyltransferase)
- FTH1 (ferritin heavy chain 1)
- EPS8 (EGFR pathway substrate 8, signaling adaptor)
- MBNL1 (muscleblind like splicing regulator 1)
- PSD3 (pleckstrin and Sec7 domain containing 3)
- RBPJ (recombination signal binding protein for immunoglobulin kappa J region)
- RB1CC1 (RB1 inducible coiled-coil 1)
- PHF14 (PHD finger protein 14)
- ZBTB20 (zinc finger and BTB domain containing 20)
- FOXP1 (forkhead box P1)
- SMCHD1 (structural maintenance of chromosomes flexible hinge domain containing 1)
- BRAF (B-Raf proto-oncogene, serine/threonine kinase)
- RAD51B (RAD51 paralog B)
- PLCB1 (phospholipase C beta 1)
- GNB1 (G protein subunit beta 1)
- KDELR2 (KDEL endoplasmic reticulum protein retention receptor 2)
- TANC2 (tetratricopeptide repeat, ankyrin repeat and coiled-coil containing 2)
- ACTN1 (actinin alpha 1)
- ATOSA (atos homolog A)
- MRPS6 (mitochondrial ribosomal protein S6)
- CYRIB (CYFIP related Rac1 interactor B)
- UBE2B (ubiquitin conjugating enzyme E2 B)
- YAP1 (Yes1 associated transcriptional regulator)
- SBF2 (SET binding factor 2)
- SRPK2 (SRSF protein kinase 2)
- LRRFIP1 (LRR binding FLII interacting protein 1)
- HIF1A (hypoxia inducible factor 1 subunit alpha)
- STC1 (stanniocalcin 1)
- HMGA1 (high mobility group AT-hook 1)
- SMC5 (structural maintenance of chromosomes 5)
- RNF24 (ring finger protein 24)
- IGF1R (insulin like growth factor 1 receptor)
- SREK1 (splicing regulatory glutamic acid and lysine rich protein 1)
- MT2A (metallothionein 2A)
- NKTR (natural killer cell triggering receptor)
- GCC2 (GRIP and coiled-coil domain containing 2)
- MKLN1 (muskelin 1)
- MAP4K4 (mitogen-activated protein kinase kinase kinase kinase 4)
- TPR (translocated promoter region, nuclear basket protein)
- CLASP1 (cytoplasmic linker associated protein 1)
- FBXL20 (F-box and leucine rich repeat protein 20)
- CALD1 (caldesmon 1)
- SMG6 (SMG6 nonsense mediated mRNA decay factor)
- UBE2G1 (ubiquitin conjugating enzyme E2 G1)
- SERPINE2 (serpin family E member 2)
- FOXO3 (forkhead box O3)
- ZFP36L1 (ZFP36 like 1 zinc finger CCCH-type)
- GMDS (GDP-mannose 4,6-dehydratase)
- NFE2L2 (NFE2 like bZIP transcription factor 2)
- RPL21 (ribosomal protein L21)
- WASF2 (WASP family member 2)
- DLG1 (discs large MAGUK scaffold protein 1)
- MAP3K5 (mitogen-activated protein kinase kinase kinase 5)
- ZNF292 (zinc finger protein 292)
- CEP350 (centrosomal protein 350)
- PTP4A2 (protein tyrosine phosphatase 4A2)
- TTC17 (tetratricopeptide repeat domain 17)
- RSF1 (remodeling and spacing factor 1)
- RICTOR (RPTOR independent companion of MTOR complex 2)
- RPL19 (ribosomal protein L19)
- LGR4 (leucine rich repeat containing G protein-coupled receptor 4)
- ZFC3H1 (zinc finger C3H1-type containing)
- UTRN (utrophin)
- TMEM165 (transmembrane protein 165)
- S100A6 (S100 calcium binding protein A6)
- REV3L (REV3 like, DNA directed polymerase zeta catalytic subunit)
- HBP1 (HMG-box transcription factor 1)
- NDFIP1 (Nedd4 family interacting protein 1)
- SSH2 (slingshot protein phosphatase 2)
- RPTOR (regulatory associated protein of MTOR complex 1)
- UHMK1 (U2AF homology motif kinase 1)
- TAS2R14 (taste 2 receptor member 14)
- RALA (RAS like proto-oncogene A)
- LMNA (lamin A/C)
- RPL31 (ribosomal protein L31)
- NEDD4L (NEDD4 like E3 ubiquitin protein ligase)
- TM9SF3 (transmembrane 9 superfamily member 3)
- APBB2 (amyloid beta precursor protein binding family B member 2)
- CAPZA1 (capping actin protein of muscle Z-line subunit alpha 1)
- TAF15 (TATA-box binding protein associated factor 15)
- PPDPF (pancreatic progenitor cell differentiation and proliferation factor)
- OFD1 (OFD1 centriole and centriolar satellite protein)
- RHOA (ras homolog family member A)
- ANKRD17 (ankyrin repeat domain 17)
